# Citalopram (hydrobromide)_COLO 205

Organism: Homo sapiens
Source: Harmonizome dataset Tahoe Therapeutics Tahoe 100M Perturbation Atlas
Set type: drug perturbation
Association: gene-drug perturbation associations by differential expression of gene following drug perturbation
Measurement: gene expression by RNA-seq

Citalopram (hydrobromide) perturbation in COLO 205 cell line (Tahoe Therapeutics)

Increased expression (100):
LMO7, SPTBN1, DSCAM, SNTB1, CCNL1, MACC1, VMP1, EZR, EPS8, NCKAP5, TJP1, STK24, MYO1E, AKAP13, DNAJC15, MYH9, LRCH1, ATP11A, MGAT5, SIPA1L2, HUWE1, EEF2, EPHB2, GCLC, MCU,
MAP7, FZR1, OARD1, INTS6, OCLN, FOS, CHST11, MAP3K5, PDZD8, SAMD12, SLC12A2, CDHR2, SEC31A, RAD51B, NAMPT, PRELID2, AFF1, YAP1, TNFRSF21, NAALADL2, RALGAPA2, YWHAZ, TRIM2, MKI67, RBM47,
SMYD3, CANX, RNF213, ATXN1, MUC13, ABCA1, DNAJC3, DGKH, ARGLU1, MSI2, HIVEP2, DUSP10, MYO5B, CYP3A5, PCCA, EXT1, BCLAF1, FNIP2, SERINC5, ASPM, APP, HDAC4, TIPARP, DHX15, LPP,
NSMCE2, TMTC2, CTNNA1, RUNX1, LRBA, MTREX, PPP1R15A, GFPT1, ERBIN, SPATA13, DOCK1, CKAP2, EREG, PHACTR4, VPS13B, ZFC3H1, MAN1A1, ST14, HNRNPA1, ARL15, AKAP11, PAN3, UTRN, RAPGEF2, ITGA6

Decreased expression (100):
- B2M (beta-2-microglobulin)
- TPT1 (tumor protein, translationally-controlled 1)
- GAPDH (glyceraldehyde-3-phosphate dehydrogenase)
- HLA-B (major histocompatibility complex, class I, B)
- IFI6 (interferon alpha inducible protein 6)
- PTMA (prothymosin alpha)
- FTL (ferritin light chain)
- TMSB10 (thymosin beta 10)
- RPL35A (ribosomal protein L35a)
- HSP90B1 (heat shock protein 90 beta family member 1)
- LCN2 (lipocalin 2)
- TXNIP (thioredoxin interacting protein)
- ZMYND8 (zinc finger MYND-type containing 8)
- IFI27 (interferon alpha inducible protein 27)
- RPLP1 (ribosomal protein lateral stalk subunit P1)
- RPL34 (ribosomal protein L34)
- RPS6 (ribosomal protein S6)
- MT2A (metallothionein 2A)
- S100A6 (S100 calcium binding protein A6)
- RPL23 (ribosomal protein L23)
- PKM (pyruvate kinase M1/2)
- PARP14 (poly(ADP-ribose) polymerase family member 14)
- ATP1B1 (ATPase Na+/K+ transporting subunit beta 1)
- HLA-E (major histocompatibility complex, class I, E)
- RPL26 (ribosomal protein L26)
- ZFP36L1 (ZFP36 like 1 zinc finger CCCH-type)
- H1-0 (H1.0 linker histone)
- EPSTI1 (epithelial stromal interaction 1)
- NDRG1 (N-myc downstream regulated 1)
- NT5C3A (5'-nucleotidase, cytosolic IIIA)
- RPS8 (ribosomal protein S8)
- RPS27 (ribosomal protein S27)
- RIGI (RNA sensor RIG-I)
- RPS19 (ribosomal protein S19)
- RPL11 (ribosomal protein L11)
- RPL12 (ribosomal protein L12)
- RPL31 (ribosomal protein L31)
- C6orf132 (chromosome 6 open reading frame 132)
- STAT1 (signal transducer and activator of transcription 1)
- HLA-C (major histocompatibility complex, class I, C)
- LIMA1 (LIM domain and actin binding 1)
- FTH1 (ferritin heavy chain 1)
- HLA-A (major histocompatibility complex, class I, A)
- PERP (p53 apoptosis effector related to PMP22)
- RPL38 (ribosomal protein L38)
- IGFBP3 (insulin like growth factor binding protein 3)
- ESYT2 (extended synaptotagmin 2)
- S100A9 (S100 calcium binding protein A9)
- RPS20 (ribosomal protein S20)
- XAF1 (XIAP associated factor 1)
- TPI1 (triosephosphate isomerase 1)
- LOC112694756 (uncharaterized LOC112694756)
- SQSTM1 (sequestosome 1)
- CSTB (cystatin B)
- ANXA2 (annexin A2)
- P4HB (prolyl 4-hydroxylase subunit beta)
- RPL28 (ribosomal protein L28)
- ARHGAP26 (Rho GTPase activating protein 26)
- S100P (S100 calcium binding protein P)
- RPL35 (ribosomal protein L35)
- AGR2 (anterior gradient 2, protein disulphide isomerase family member)
- RPS3 (ribosomal protein S3)
- IFITM3 (interferon induced transmembrane protein 3)
- RPS12 (ribosomal protein S12)
- MUC20 (mucin 20, cell surface associated)
- TFF3 (trefoil factor 3)
- WDR45B (WD repeat domain 45B)
- MPHOSPH8 (M-phase phosphoprotein 8)
- VDAC1 (voltage dependent anion channel 1)
- WSB1 (WD repeat and SOCS box containing 1)
- RPL37A (ribosomal protein L37a)
- NPSR1 (neuropeptide S receptor 1)
- RBCK1 (RANBP2-type and C3HC4-type zinc finger containing 1)
- IFIT2 (interferon induced protein with tetratricopeptide repeats 2)
- RPL19 (ribosomal protein L19)
- PGK1 (phosphoglycerate kinase 1)
- NAP1L1 (nucleosome assembly protein 1 like 1)
- MX2 (MX dynamin like GTPase 2)
- RPL17-C18orf32 (RPL17-C18orf32 readthrough)
- RPS27A (ribosomal protein S27a)
- ACTG1 (actin gamma 1)
- AKAP9 (A-kinase anchoring protein 9)
- RPLP2 (ribosomal protein lateral stalk subunit P2)
- TSC22D2 (TSC22 domain family member 2)
- PRRC2C (proline rich coiled-coil 2C)
- ARPC2 (actin related protein 2/3 complex subunit 2)
- SLC38A1 (solute carrier family 38 member 1)
- AP3B1 (adaptor related protein complex 3 subunit beta 1)
- CST3 (cystatin C)
- KRT19 (keratin 19)
- PLA2G2A (phospholipase A2 group IIA)
- VIM (vimentin)
- MT1X (metallothionein 1X)
- ARHGAP5 (Rho GTPase activating protein 5)
- RPS24 (ribosomal protein S24)
- SYNE2 (spectrin repeat containing nuclear envelope protein 2)
- FAF2 (Fas associated factor family member 2)
- RPS17 (ribosomal protein S17)
- DYNC2I1 (dynein 2 intermediate chain 1)
- GOLGA4 (golgin A4)
